Organism: Homo sapiens
Source: Harmonizome dataset NIBR DRUG-seq U2OS MoA Box Gene Expression Profiles
Set type: drug perturbation
Association: gene-drug perturbation associations by differential expression of gene following drug perturbation
Measurement: gene expression by RNA-seq

Increased expression (48):
- SH3BGRL3 (SH3 domain binding glutamate rich protein like 3)
- MT1E (metallothionein 1E)
- TNFRSF12A (TNF receptor superfamily member 12A)
- FTH1 (ferritin heavy chain 1)
- ATF4 (activating transcription factor 4)
- TMSB10 (thymosin beta 10)
- RPS2 (ribosomal protein S2)
- RPL26 (ribosomal protein L26)
- FTL (ferritin light chain)
- ID1 (inhibitor of DNA binding 1)
- YBX3 (Y-box binding protein 3)
- PPIF (peptidylprolyl isomerase F)
- DRAP1 (DR1 associated protein 1)
- TYMS (thymidylate synthetase)
- RPL29 (ribosomal protein L29)
- FLII (FLII actin remodeling protein)
- BOLA3 (bolA family member 3)
- ID3 (inhibitor of DNA binding 3)
- PPP3CA (protein phosphatase 3 catalytic subunit alpha)
- RIC8A (RIC8 guanine nucleotide exchange factor A)
- EXT1 (exostosin glycosyltransferase 1)
- PPP1R14B (protein phosphatase 1 regulatory inhibitor subunit 14B)
- CAV1 (caveolin 1)
- SELENOW (selenoprotein W)
- MCAM (melanoma cell adhesion molecule)
- SERF2 (small EDRK-rich factor 2)
- FRMD6 (FERM domain containing 6)
- TARDBP (TAR DNA binding protein)
- PABPC4 (poly(A) binding protein cytoplasmic 4)
- TUBB6 (tubulin beta 6 class V)
- KCNN4 (potassium calcium-activated channel subfamily N member 4)
- AEN (apoptosis enhancing nuclease)
- PEBP1 (phosphatidylethanolamine binding protein 1)
- RPL4 (ribosomal protein L4)
- CLIC1 (CLIC family member 1)
- RPL37 (ribosomal protein L37)
- FOXD1 (forkhead box D1)
- B4GALT2 (beta-1,4-galactosyltransferase 2)
- SLIRP (SRA stem-loop interacting RNA binding protein)
- NOL7 (nucleolar protein 7)
- TAGLN2 (transgelin 2)
- C12orf75 (chromosome 12 open reading frame 75)
- ACTN1 (actinin alpha 1)
- MT2A (metallothionein 2A)
- SRSF2 (serine and arginine rich splicing factor 2)
- RSL24D1 (ribosomal L24 domain containing 1)
- BYSL (bystin like)
- PEA15 (proliferation and apoptosis adaptor protein 15)

Decreased expression (134):
LAMTOR4, KRT17, RPL18, C12orf57, RPS5, PHPT1, MAGED1, RBP1, TMSB4X, RPS3, ANAPC11, COX8A, GSN, RPS28, MYL6, DTYMK, KRT75, VPS28, HSD17B10, PDXK, RRM2, FAM50A, LGALS1, CENPM, LSM7,
GSDMD, SNRPA, DHRS2, RPS9, SF3B5, TBCB, A1BG, TPM1, CCDC167, UBB, MRPL14, RPS14, PTRHD1, CRYAB, HSPB1, HSD17B4, RPLP0, NDUFA11, FOXP1, ATOX1, CCT7, TNNI3, SERPINB6, DCXR, RPS16,
AURKAIP1, MFAP2, NDUFB10, ZNHIT1, NPC2, RPS15, SIVA1, NDUFAF8, CST3, ROMO1, MVP, SLC12A7, CXCL14, PAFAH1B3, ERG28, UBE2C, PCOLCE, MAPKAPK2, UBXN1, SMIM29, RABAC1, SCD, EDN2, LAGE3, NDUFS7,
CCS, JPT1, PPIE, RPS4X, MRPL30, KRT10, ARF5, TSTD1, EIF6, PDLIM4, NDUFV1, NDUFA13, NEDD8, UQCR11, MIEN1, RNF138, TRAPPC1, NTHL1, TSPO, SEM1, ECI1, WNT11, SYTL1, PDZD2, DDIT4,
MAGED2, NAA38, SELENOM, AKR7A2, DNAJC8, RPL8, PLEKHG3, CLTA, MRPS11, RPL30, ASL, METRNL, COX5B, EVL, FIS1, SLC33A2, NNMT, IFI27L2, PPP4C, FOXS1, IDH2, MEA1, GADD45B, FIBCD1, SCAND1,
DPM3, MRPL41, SAFB, RPL37A, MPG, COL16A1, EIF3C, RPL18A, RAB34

Gene set: AA-31-YE07_0.01uM
Dose=0.01uM, Chrysin, Apoptosis Inducers;Breast Cancer-Resistant Protein (BCRP;Antiinflammatory Drugs;ABCG2) Inhibitors;Antioxidants targeting ABCG2, HSD17B10, HSD17B7, HSD17B2, HSD17B8, HSD17B6, HSD17B12, HSD17B11, HSD17B14, HSD17B13 (Novartis, 5281607)
Link: https://pubchem.ncbi.nlm.nih.gov/compound/5281607
